Organism: Homo sapiens
Source: Harmonizome dataset LINCS L1000 CMAP Signatures of Differentially Expressed Genes for Small Molecules
Set type: small molecule perturbation
Association: gene-small molecule associations by differential expression of gene following small molecule perturbation
Measurement: gene expression by L1000 assay

Increased expression (66):
- 1060P11.3
- AGR2 (anterior gradient 2, protein disulphide isomerase family member)
- AREG (amphiregulin)
- ARHGEF2 (Rho/Rac guanine nucleotide exchange factor 2)
- ASNS (asparagine synthetase (glutamine-hydrolyzing))
- C6orf62 (chromosome 6 open reading frame 62)
- CCN2 (cellular communication network factor 2)
- CCNB1IP1 (cyclin B1 interacting protein 1)
- CD55 (CD55 molecule (Cromer blood group))
- COMP (cartilage oligomeric matrix protein)
- CRIP1 (cysteine rich protein 1)
- CTH (cystathionine gamma-lyase)
- CXCL2 (C-X-C motif chemokine ligand 2)
- CXCL8 (C-X-C motif chemokine ligand 8)
- CYB561 (cytochrome b561)
- DDIT3 (DNA damage inducible transcript 3)
- DDIT4 (DNA damage inducible transcript 4)
- DDX10 (DEAD-box helicase 10)
- DKK1 (dickkopf Wnt signaling pathway inhibitor 1)
- DNAJB9 (DnaJ heat shock protein family (Hsp40) member B9)
- FBN1 (fibrillin 1)
- FEZ2 (fasciculation and elongation protein zeta 2)
- G0S2 (G0/G1 switch 2)
- GRB14 (growth factor receptor bound protein 14)
- GSTZ1 (glutathione S-transferase zeta 1)
- GULP1 (GULP PTB domain containing engulfment adaptor 1)
- HERPUD1 (homocysteine inducible ER protein with ubiquitin like domain 1)
- IARS1 (isoleucyl-tRNA synthetase 1)
- KIAA0753 (KIAA0753)
- KLF4 (KLF transcription factor 4)
- KLF6 (KLF transcription factor 6)
- KYNU (kynureninase)
- MAP1B (microtubule associated protein 1B)
- NAT1 (N-acetyltransferase 1)
- NEBL (nebulette)
- NFIL3 (nuclear factor, interleukin 3 regulated)
- NNMT (nicotinamide N-methyltransferase)
- NT5E (5'-nucleotidase ecto)
- NUPR1 (nuclear protein 1, transcriptional regulator)
- PCK2 (phosphoenolpyruvate carboxykinase 2, mitochondrial)
- PHGDH (phosphoglycerate dehydrogenase)
- PIP (prolactin induced protein)
- PSAT1 (phosphoserine aminotransferase 1)
- PSD3 (pleckstrin and Sec7 domain containing 3)
- PTCH1 (patched 1)
- PTX3 (pentraxin 3)
- S100P (S100 calcium binding protein P)
- SEC22B (SEC22 homolog B, vesicle trafficking protein)
- SERPINE1 (serpin family E member 1)
- SH3YL1 (SH3 and SYLF domain containing 1)
- SHMT2 (serine hydroxymethyltransferase 2)
- SLC1A1 (solute carrier family 1 member 1)
- SLC1A4 (solute carrier family 1 member 4)
- SLC38A1 (solute carrier family 38 member 1)
- SLC3A2 (solute carrier family 3 member 2)
- SLC7A11 (solute carrier family 7 member 11)
- SLIT2 (slit guidance ligand 2)
- SNHG32 (small nucleolar RNA host gene 32)
- SRGN (serglycin)
- TGFBR2 (transforming growth factor beta receptor 2)
- TOX3 (TOX high mobility group box family member 3)
- TSC22D3 (TSC22 domain family member 3)
- TXNIP (thioredoxin interacting protein)
- UFM1 (ubiquitin fold modifier 1)
- XBP1 (X-box binding protein 1)
- ZNF185 (zinc finger protein 185 with LIM domain)

Decreased expression (52):
A2M, ALOX5, BACE2, BCL6, BEX1, BUB1B, CALR, CDK2AP1, CHI3L1, CLEC2B, CRABP1, CSRP2, CXCL10, CXCL14, CXCL9, CYP4B1, DCK, FABP5, GALNT6, GINS1, GNAS, GPNMB, H1-2, HES1, HSPA1A,
IGKC, IGL, KIF18B, KIF20A, MCM10, MCM5, NDFIP1, NT5DC2, POU2AF1, REG1A, REG3A, RFC2, SERPING1, SKP2, SLC2A5, SLC5A3, SNX10, SOX11, SPON1, ST6GAL1, TMEM158, TNFSF10, TOP2A, TRIB2, TRIP13,
TYMP, UBQLN2

Gene set: BRD-K20168484_1h-indole-2-propanoic acid, 1-[(4-chlorophenyl)methyl]-3-[(1,1-dimethylethyl)thio]-alpha,alpha-dimethyl-5-(1-methylethyl)- [cas]_A549_24.0_h_10.0_um
